SA-1473648
Homo sapiens, Enrichr library LINCS L1000 Chem Pert Consensus Sigs

Set type: genes differentially expressed after treatment with a drug or compound
Resource: https://maayanlab.cloud/sigcom-lincs/#/Download

Up-regulated or higher (240):
COA3, PCLAF, MFAP4, ADGRL2, KCNJ16, GFAP, AGT, AIMP2, JPT1, RAPGEF5, SERPINE2, VSNL1, DPY19L1, CD200, NR2F1, G3BP2, NUSAP1, ZNF43, PPP1R13B, ALOX5, PLN, G0S2, DPP8, HMGB3, HGD,
KDM5D, SFTPC, IL13RA2, CP, SERPINA3, CX3CR1, NOVA1, MAP3K4, CILP, ALDH1A2, ACD, SORL1, FABP7, MAOB, VWF, SMYD3, CBX1, NCAM1, HACD3, VTCN1, CRABP1, PRPF4, MBNL2, CXCL8, FABP5,
TOP2A, HGSNAT, THBS4, SMC2, OVGP1, GNAS, IGFBP5, NRXN3, GRK5, GDF15, ELN, CTSV, UCP2, AKR1C3, PARM1, ZNF532, AKR1C1, LGALS1, ZNF721, CDH6, YKT6, PSMA6, FUT8, ATP1A2, ATP8B1,
STK39, SPARCL1, SYNE2, TMEM131L, CHODL, TMCC1, PCP4, APOH, CD93, UGT2B17, RPS4Y1, CEACAM6, ADGRA3, TPPP3, MAPK1IP1L, KANK1, AFP, TIMM8B, NEFH, CRYAB, CENPU, GSPT2, TXNDC9, TM4SF1, NIPAL3,
LGR5, NETO2, UTP3, SPINK2, AKR1C2, TSPYL5, NID1, TSPAN7, VLDLR, SLC4A4, LMO3, LMNB1, MAOA, IL1R1, SMAD1, LTBP1, PFN2, LSM5, DHRS9, MGP, APLP2, SOX11, EMP2, NDFIP1, OXA1L,
NID2, PDLIM3, EIF1AY, ZIC1, ISG20, SAMD4A, EIF5B, ADGRF5, ITGAV, SNAPC5, KIF1A, ANOS1, AKR1B10, SORBS1, GREB1, MYO5C, NDNF, LAMP5, DTL, NKX2-1, RMI1, TMEM109, GPC3, AGR2, ABLIM1,
RBP1, MYH11, CDKN1B, GRIA2, UCHL1, CDK1, XBP1, SFTPA2, LRRC17, ADH5, GINS2, APOB, C4BPA, INHBA, TBC1D9B, PLOD2, MALL, EDNRA, TUBB2B, ENPP4, SPOCK1, CEACAM5, MCM3, TMCO1, SERPINA1,
PGAM1, ALDH3A2, TNFRSF21, SLC35E3, ANP32E, TRMT5, REV1, ROBO1, TGFB3, FRZB, TAGLN, LDB3, TNC, HSD17B6, TSPAN5, PLXNA2, TMSB15A, ACKR3, ADAT1, P3H2, PXDN, ASRGL1, CASP2, CACNA2D2, S100A10,
SRPX2, TP53I3, ARHGAP32, TFPI2, RUFY3, PTTG1, HSPB8, TF, CPE, CXADR, CDC20, LPCAT1, SC5D, APOC2, PPP2R3C, ARHGDIB, SELENOP, NREP, PLS3, FST, UGP2, RAP1GDS1, STC2, ALDH1A1, HOPX,
DCK, CHEK1, NUP85, LPAR1, SFTPB, CCL20, GPRC5A, MPZL2, FEN1, PLA2G2A, CHST15, ATP2A2, TFF3, PAMR1, SEL1L3

Down-regulated or lower (243):
ACP5, ACTN1, ADAMDEC1, ADGRE2, ADIRF, AKR1A1, AKT1, ALDOB, AMPD2, AMPD3, ANPEP, ANXA10, ASAP1, ATF1, ATF3, ATMIN, ATP1A1, ATP6V0E2, ATP6V1B2, BICC1, BTG1, CA2, CALML5, CALR, CAPG,
CCR7, CCT3, CD164, CD40, CD81, CDK14, CDK5R1, CENPB, CHGB, CHN1, CHRDL1, CHST11, CITED2, CLCA2, CLEC4A, CLEC5A, CLU, CNOT3, CORO1B, CRISP3, CST7, CSTB, CTNND1, CXCL12, CXCL13,
CYBB, CYFIP1, CYP3A5, CYP7A1, DAXX, DCAF6, DCTD, DDX3X, DGKZ, DLD, DNAJB1, DNAJB9, DNAJC12, DPYD, DSE, DUSP5, EHF, EIF3D, EIF4B, EIF4EBP1, EMX2, ENPP2, EPB41L1, ETHE1, FLNA,
FMO1, FOSL1, FOXO3, FOXO4, FPGS, FSCN1, FXYD5, GAS1, GBP2, GPI, GPR88, GRB7, GREM1, GSDMB, HBP1, HLA-DMB, HLA-DRB1, HMG20B, HMGA1, HOXC6, HPCAL1, HSPB1, HSPD1, IL7, IL7R,
ITGA6, IVNS1ABP, JMJD6, JUNB, KCNN4, KCTD5, KDELR1, KLK8, KRT14, KRT7, KYAT3, L1CAM, LMNA, LPL, LSP1, LY6E, LZTFL1, MAGEA12, MAGEA3, MAGEA6, MAN2B1, MATK, MBOAT7, MED13, MED24,
MID1IP1, MME, MMP12, MMP7, MMP9, MNDA, MOK, MPP1, MS4A3, MSMB, MSRA, MTA1, MYLIP, NFATC3, NFKB2, NPDC1, NPL, NR2F6, NRIP1, NRP1, OGDHL, P4HTM, PACSIN3, PCK1, PDP1,
PDZK1IP1, PFKM, PHLDA1, PIK3CA, PITX1, PKN1, PLA2G15, PLA2G7, PLEK2, PLXNB2, PNPLA6, PPIB, PPIF, PPOX, PPP1R10, PPP1R15A, PRG2, PRKCA, PSCA, PSMD3, PTGER4, RAB11FIP1, RAB13, RAB38, RAB9A,
RABGGTB, RAC2, RALBP1, RAP2A, RARRES1, RBM38, RGS1, RNF11, RPL36, RPS6KA1, RUNX3, S100A7, S100P, SCAND1, SCAP, SCML1, SLAMF7, SLC19A2, SLC23A2, SLC25A6, SLC30A1, SLC38A6, SLC39A14, SLC6A8, SLIT2,
SMARCD2, SND1, SOX9, SREK1IP1, SRGN, ST6GALNAC5, STAB1, STARD3, TAF10, TARP, TBC1D4, TCN1, TFAP2C, TFEC, TFF2, TGFB1, TM9SF3, TNNT1, TOX3, TPD52L1, TPM4, TRIB2, TRPV2, TSPO, TSPOAP1,
TWF2, UBE2M, UBE2S, UFC1, USP15, VAT1, VCAM1, VIM, VNN1, YES1, ZC3H12A, ZNF331, ZNF395, ZNF512B, ZNF580, ZNF586, ZNF768, ZYX
